OLFM2
Homo sapiens, CM4AI KOLF21J CRISPRi Gene Perturbation Atlas, Harmonizome

Up-regulated genes (197):
ARL5C, GSDMC, MAMDC4, ESF1, KL, UBA3, PTGS1, CSAG1, TPPP2, SPATA13, IHO1, BRDT, WEE2, S100G, HAL, CEACAM5, IGFBP7, CFAP97D1, SUPT20HL1, CLRN1, XPNPEP2, NFS1, B3GNT4, MEIOSIN, TSPAN8,
C2orf81, ADAM20, CDC45, KLF1, LOC124906010, SLC25A34, MYL2, MAP3K7CL, TMEM240, TCF21, OR10A4, AKAP7, DNAJC3, IL23R, CACNG1, HR, TIGIT, CA9, STRA8, SSB, LAMTOR2, ODC1, NFIX, RIMBP2, SFXN2,
PAX9, VMA21, BAMBI, SCG2, ACP4, WASHC2A, OR52P1, SERPINB9, NLRP6, ATP6V0D2, BTNL3, SIGLEC1, PLOD3, GRIA2, SOX1, ZC3H11B, ITGA8, MRPL14, ROBO4, SNRPG, CYP1A1, CALHM1, TUBA3E, CRB1, VCX3A,
LY6L, FAM240A, GJB1, LRG1, MRAS, INAFM2, SH3TC1, LYLDT1, LGALS4, TAS1R3, STK17A, MTFR1, CD53, ABCA8, DMKN, GRM2, UROC1, TRIM45, RXRG, UBE2D1, PTGIR, LSM10, GALR2, RNF222, UBE2C,
H2AC21, SYT15, MKX, AADACL4, OR5B2, SPATA31G1, ADAMTS1, PTGER1, TACC2, ASPHD1, ACTL8, GOLGA8N, PTGFR, ADAM28, ZNF534, RNASE11, TBX22, RNASE7, SLC35G6, SULT2A1, C1QL2, WDR3, MAGED4, BEST3, BHLHA9,
UTS2, RRAD, COX4I2, SPAG8, JUN, SNRPD3, TAX1BP3, ISLR2, EGR3, MRPL57, APOBEC3A, TTC27, HMX3, TLR8, CCDC152, OCSTAMP, CLEC6A, RTN4RL1, BANF2, SPRR1B, CST1, GRAPL, SMIM45, SPRR2A, SIDT1,
SSTR1, CCDC80, ICAM5, SMLR1, PSMA4, HPGD, MUC5B, GH1, C11orf91, SRGN, ZNF831, DDX21, SERF1A, NYX, PRELP, NXF3, KIF20A, SEPTIN12, CCIN, GBP3, SKOR1, CGB7, STAP1, ZNF813, FAM229A,
GARIN6, REM2, CLDN2, ZNF324B, RNF183, ERICH4, MSMO1, CATIP, LITAFD, SPI1, LRRC31, MYF6, LOC124901872, MYL4, VWA5B2, GOLGA8T, DOC2A, MOS, BAAT, SHOX2, APPL1, SPDYE11
